Organism: Homo sapiens
Source: Harmonizome dataset CM4AI KOLF21J CRISPRi Gene Perturbation Atlas
Set type: gene perturbation
Association: gene-gene perturbation associations by differential expression of gene A following perturbation of gene B
Measurement: gene expression by RNA-seq

Increased expression (203):
NRN1, ALOX15, RCL1, SPINK6, CX3CL1, PGAM4, PCDHB1, SLC35G6, MILR1, NPPB, CHRNG, WEE2, MS4A6E, CFHR3, CCDC116, LAPTM5, CST11, SLC6A2, NPAP1, CCNB3, RRAD, DUSP10, OR1L8, SLC28A2, LATS1,
MISP, MMP20, RNF133, GALR2, ETV2, FSCN2, C1orf146, TMEM191B, PAX8, FAM90A1, DMRTC1B, FOLR3, MYOM2, CYP4F12, TNFRSF9, ACY3, FPR2, LOC107986837, JAML, CCN6, PLAAT4, HTD2, CFAP65, TLE7, AVPR1A,
FKBP6, ELOA2, DEFB131B, CIMIP7, LNC-LBCS, WASL-DT, C8orf90, LOC124902436, ARMH2, MEIOSIN, H1-8, FMO1, FOXN4, C1QTNF9B, BARHL1, OR2AT4, CKM, MAGEB3, PCDHB12, CDX2, ACTL10, OR2A25, C1QTNF1, GJD4, ACSL5,
ASB9, WNT16, IMPG1, ZNF705A, TINAG, LRRC71, CLDN22, KLF10, LVRN, APOL3, TFAP2A, EBF1, CNPY2, OR56A3, SERPINB10, AQP7, PKHD1L1, ERICH6B, GML, PCDHGB1, NGB, NPAS4, PIN1, MT1M, STMND1,
KCNC2, PAG1, KRT15, ERMN, IL13RA2, HSPB9, CLEC4D, PGR, ALDH3A1, ORM2, MYADML2, SPATA17, SERPINB2, GJC2, GOLGA8R, LRRC24, SOSTDC1, LYZ, CAGE1, NUPR1, IL19, CFI, PLA1A, C8orf89, KLK7,
KLK6, FSHR, KRTAP11-1, SLX1B, SLX1A, SNAI2, TMPRSS12, TAS2R43, RYR2, NPC1L1, PSTPIP1, GPR179, NLRP13, ANPEP, TMEM215, SLC10A6, TRAF3IP3, TMEM86B, SERTM1, CD33, H2AZ2, ADD3, ETV5, SLC20A1, KCNH4,
ATP1A1, RND2, N4BP1, CLCNKA, SYCP3, HIGD1B, STARD13, UGCG, ODAD1, BACH2, CHST15, ORAI3, C5orf24, IGFBP7, SSR3, MINDY4B, SUV39H2, KCNH1, SHTN1, C12orf57, ASPH, CCDC141, EXOSC1, B4GALT6, RALGAPA2,
HTR2C, COL12A1, ATG9A, THTPA, RNPC3, H2BC12, SGO1, TPBG, HMCN2, OTOG, CCDC106, SRPRA, THY1, SELENOF, SCD, AXIN1, IFT25, E2F7, SLC38A4, TTC39C, ACAT1, SLC39A8, ULK1, ALDH18A1, MAGEE1,
HEBP2, CALCB, SPDYA

Decreased expression (123):
SPHK2, AKR1C2, PNMA8C, KCNJ11, LACC1, DAND5, TULP1, MAPK11, LTC4S, TAS2R4, CDX4, TOB2, ZPLD1, GSTM2, DDX55, USP50, CFAP53, SPAG8, CA7, RTL9, CD22, GLYATL1B, C11orf86, ZNF232, MANSC4,
GNB4, GNA15, KLHL31, OR2A14, CIROZ, SRD5A2, SLC15A5, C1orf167, FCRLB, ZNF572, LEF1, MYOT, NMBR, TMED6, KLF9, PAMR1, CFAP99, PDF, C4orf50, RGS11, STAR, IL1R1, CLDN5, MEOX2, MTMR3,
IDS, AGAP5, COMT, PIERCE2, RNF19B, SPMIP2, CCDC175, CLTB, YPEL1, INHBA, NAA40, PDS5B, ARHGAP45, EIF3L, NBN, HNRNPA0, MIPEP, AMPD3, CDADC1, ATP2B4, SP1, ARHGEF19, CCDC150, KATNAL2, GOLGA8A,
SAXO2, ZNF112, TRMT2B, CARMIL2, CHIC1, ZNF354A, VPS37C, ZNF41, LDHB, TIGD2, PLA2R1, SSTR2, RARS2, ADAR, SWAP70, BIRC6, PKD1L1, SIAE, CCDC81, NBEA, NDC80, ICE2, COL11A2, DNAH12, GRK5,
FZR1, TTC9C, UBE2E3, YDJC, ZNF514, ETS1, PLXDC1, ITGA7, PPP2R5D, MSRA, BUB3, JMY, RAB25, EIF4B, MARCHF8, TRIR, KPNA2, CYTIP, UEVLD, SPCS1, CCDC158, TAFAZZIN, CKAP2L

Gene list: ATM
ATM serine/threonine kinase. The protein encoded by this gene belongs to the PI3/PI4-kinase family. This protein is an important cell cycle checkpoint kinase that phosphorylates; thus, it functions as a regulator of a wide variety of downstream proteins, including tumor suppressor proteins p53 and BRCA1, checkpoint kinase CHK2, checkpoint proteins RAD17 and RAD9, and DNA repair protein NBS1. This protein and the closely related kinase ATR are thought to be master controllers of cell cycle checkpoint signaling pathways that are required for cell response to DNA damage and for genome stability. Mutations in this gene are associated with ataxia telangiectasia, an autosomal recessive disorder. [provided by RefSeq, Aug 2010] (NCBI Entrez Gene Database, 472)
